Set: CPC019 HT29 6H-BRD-K20000640-10.0
Species: Homo sapiens
Database: Enrichr library LINCS L1000 Chem Pert
Set type: genes differentially expressed after treatment with a drug or compound
Resource: https://clue.io/

Up-regulated or higher (30):
ADH5, AKAP13, ARIH1, BMP10, C5, CA14, CARMIL1, CCDC40, CCL5, CD93, CDC45, CDH2, CFH, CLDN15, CSTF2T, CYP51A1, DCPS, DSG2, EHMT1, EIF1AX, EPRS1, FAM149B1, GAPDH, GYS1, HESX1,
MELK, MNAT1, NOTCH1, PLS1, SLC14A2

Down-regulated or lower (12):
- CUL9 (cullin 9)
- SERPINB13 (serpin family B member 13)
- PRX (periaxin)
- ZNHIT2 (zinc finger HIT-type containing 2)
- ZNF783 (zinc finger protein 783)
- PTPN22 (protein tyrosine phosphatase non-receptor type 22)
- ITIH4 (inter-alpha-trypsin inhibitor heavy chain 4)
- PPIA (peptidylprolyl isomerase A)
- MAB21L1 (mab-21 like 1)
- ATP2B2 (ATPase plasma membrane Ca2+ transporting 2)
- ZNF821 (zinc finger protein 821)
- HMOX1 (heme oxygenase 1)
